MTA2
Homo sapiens, Harmonizome dataset LINCS L1000 CMAP CRISPR Knockout Consensus Signatures

metastasis associated 1 family, member 2. This gene encodes a protein that has been identified as a component of NuRD, a nucleosome remodeling deacetylase complex identified in the nucleus of human cells. It shows a very broad expression pattern and is strongly expressed in many tissues. It may represent one member of a small gene family that encode different but related proteins involved either directly or indirectly in transcriptional regulation. Their indirect effects on transcriptional regulation may include chromatin remodeling. It is closely related to another member of this family, a protein that has been correlated with the metastatic potential of certain carcinomas. These two proteins are so closely related that they share the same types of domains. These domains include two DNA binding domains, a dimerization domain, and a domain commonly found in proteins that methylate DNA. One of the proteins known to be a target protein for this gene product is p53. Deacetylation of p53 is correlated with a loss of growth inhibition in transformed cells supporting a connection between these gene family members and metastasis. [provided by RefSeq, May 2011] (NCBI Entrez Gene Database, 9219)

Link: https://ncbi.nlm.nih.gov/gene/9219
Set type: gene perturbation
Association: gene-gene associations by differential expression of gene A following perturbation of gene B
Measurement: gene expression by L1000 assay

Increased expression (249):
CHAC1, MAP7, FABP4, GREM1, AZGP1, G0S2, CHKB, STXBP2, RGCC, SLCO4A1, PTGS2, ECM1, CXCL9, CLU, EEF1A2, FILIP1L, BMP4, FASN, VWF, GNG11, DYNLL1, CD36, ALDH7A1, XIC, MMP9,
SGK1, BEX1, ARHGAP29, CEACAM6, CRISP3, ADGRF5, IDO1, KRT18, SMC1A, CLC, RHOBTB3, QPCT, ATF3, BAMBI, GNAS, RGS5, DOCK9, GPNMB, PLAAT3, LEF1, PTK2, S100A12, MICAL2, DDAH1, CCL19,
EHD3, TBC1D4, ALCAM, IRS2, CILP, DPYSL3, LIMCH1, HSPB8, CSRP2, MAGEA3, MYH10, GJA1, ADCY1, LMCD1, COL15A1, SERPING1, ADM, PLXNB2, PRG2, BTBD3, DCN, AGT, CD40, ZFPM2, MXRA7,
SEZ6L2, CCNA2, PTGIS, SPRED2, IGFBP2, PCSK6, ABLIM1, NFATC3, GAPDH, MB, TBC1D16, H1-0, PLS3, AQP1, TIMP3, ATP6V1D, PHLDA1, PCOLCE, WLS, RCAN1, ELF5, PLA1A, AREG, SERPINA1, PLIN2,
PLA2G4C, SCGB1D2, CXCL13, VTN, DDX21, LMO2, TBC1D9, SLC7A5, WARS1, ADIRF, CPE, AEBP1, CNN3, IRS1, MXRA5, PXDC1, PODXL, BCL2L1, DEFA4, C3, EHF, CEACAM1, ACSL1, FGFR3, THBS4,
CORO1B, STC2, DDX3X, CST1, PLAT, C5AR1, BGN, ETS2, APOA2, CEMIP, EIF6, NNMT, SPRY2, ARNT2, CRISPLD2, PLCB4, ADH1B, EPS8L2, GYG2, COBL, SORBS2, SCD, ADIPOQ, RRS1, HSPH1,
MMP3, CTNNBL1, DAAM2, TCEAL9, RASSF2, SCGB2A1, ANGPTL2, ASNS, MFSD12, KRT19, FLT1, PHF10, SEMA5A, ICA1, AOC3, HEG1, S100P, SEC14L1, LXN, ROCK2, RFTN1, APOLD1, LHFPL6, AMOTL2, CRELD2,
NRXN3, KRT8, SELP, ZNF423, PDGFRA, INHBA, RGS16, EPHX1, TSPAN4, IRF6, ENAH, SMARCA1, FTSJ3, TPPP3, EFHD1, WIF1, TSPAN13, PFKFB3, RRAD, ITGA6, HMGCS2, TIMP1, ASPN, SIRPA, PLAGL2,
YES1, MMP19, RND3, MYO6, HSD17B6, SPOCK1, KANK1, PABPC4, CBS, RASGRP3, P2RX5, GLG1, MSLN, LYZ, GPC3, CHST15, FTH1, BANK1, SAMD4A, RUFY3, TBC1D8, RAI2, CCL21, CDV3, CHD7,
CD83, GIMAP4, SLC7A7, LRRC15, TFPI2, PLA2G7, HSPA1A, TMSB15A, F5, MID1, SCGB2A2, NINL, NIBAN1, ABCC4, ELOVL5, PPP1R7, WSB2, ABHD2, ECM2, CYP27B1, NUDC, MTCL1, TOB1, ZCCHC24

Decreased expression (250):
PRPF4, AKR1B10, PI3, RPS4Y1, KDM5D, EIF1AY, KRT14, S100A7, KRT6A, TMEM45A, KYNU, PAK1, AKR1C3, FCGBP, WASHC4, CHEK2, OPN3, COG7, KRT5, IKBKE, CDCA4, MBOAT7, GLOD4, SPRR1B, DDX3Y,
SELENOP, AKR1C2, DEFB1, IFITM1, FOXG1, GPM6B, HLA-DQA1, NQO1, F2RL1, SLPI, CGRRF1, KRT16, AOC1, CLTB, IQGAP2, S100A2, DAPK1, PTGER4, FABP7, SNX7, TXN, SSBP2, KRT6B, FGFBP1, CRYBG1,
BPGM, ABCG2, MCOLN1, IFI44L, TFPI, ALAD, DIRAS3, TYRP1, RARRES1, AKR1C1, TMEM38B, NPIPB3, UCHL1, TMEM267, PBK, ABCC3, ENC1, RAB14, IFITM2, LY6D, CENPU, CCN3, PRL, PGK1, MAGT1,
LPAR6, TSPAN6, GAP43, PTBP2, POPDC3, CA12, DHRS2, SERPINB3, DYRK4, KLHDC2, ZNF432, NUSAP1, LACTB2, RHOA, CSRP3, INAVA, MAPKAPK5-AS1, POLE3, ATP5F1C, MUC4, SMC5, CHPT1, KRT1, NREP, CALML5,
SNCA, SUSD4, IRF4, DPYD, GCLM, ANKRA2, HSPA14, SPTSSA, IL2RB, DZIP1, AHCYL2, SLIT2, CTTN, TKTL1, AMDHD2, SELENOT, B9D1, TGFBR2, IFITM3, LCN2, LITAF, HDHD3, CSTB, MUC5B, SLC46A3,
TRMT2B, RPL36, CSTA, IFI44, DMAC2L, AGA, LAIR2, NPTX2, KRT17, NUCKS1, SLC35A3, C9orf78, LGALS3, SPINK5, KLHDC8A, SMPDL3A, DENND1B, ANG, CXCL8, SIDT1, EGLN3, LGALS13, VCAM1, IRF2, SPATA7,
MPZL2, FUT8, TMX4, SPRR1A, PTPRZ1, LSM2, ADORA2B, POP5, IMPA2, NAGK, TNC, TUSC3, CORO2A, ATP8B4, ID2, BAALC, SIX2, HAL, APLP2, SLC12A2, CLMN, SLC17A9, CASD1, TXNDC9, SORL1,
DHFR, RIOK3, PPIP5K2, CROT, CRLF1, GAS2, GALNT1, AGPAT5, SPTLC1, ALDH3B2, JPT1, ZNF44, OAS2, IL27RA, SLC38A6, FOXC1, HSPA8, RBBP4, BCL3, MS4A6A, FKBP11, TIGAR, COQ2, PAQR3, UGT2B17,
RUNX3, APH1A, ZNF706, RBM47, HOXA5, SOAT1, SFN, RNF167, CDK6, PLOD2, THSD7A, KLHL20, RBM3, GTF2H2B, ADORA3, UGT2A3, PCLAF, USP9Y, TNFRSF1A, ADGRE1, CASP8, FDX1, SLC16A2, TMA16, DCK,
BPIFA1, TNFAIP2, POLR3G, ZNF14, MRS2, MAT2B, ERLIN2, PEX3, TMX1, ZG16, PTN, SPOCK2, ARHGAP32, TNFSF4, RAB40B, LSP1, SLC47A1, ELP5, SERPINB4, PLP1, TM7SF3, DCLRE1C, AUH, ADAM28, MUC5AC
